Gene list: Pexidartinib (hydrochloride)_LS 180
Species: Homo sapiens
Database: Harmonizome dataset Tahoe Therapeutics Tahoe 100M Perturbation Atlas
Description: Pexidartinib (hydrochloride) perturbation in LS 180 cell line (Tahoe Therapeutics)
Set type: drug perturbation
Association: gene-drug perturbation associations by differential expression of gene following drug perturbation
Measurement: gene expression by RNA-seq

Increased expression (100):
- EEF2 (eukaryotic translation elongation factor 2)
- CEMIP (cell migration inducing hyaluronidase 1)
- MUC6 (mucin 6, oligomeric mucus/gel-forming (gene/pseudogene))
- FAT1 (FAT atypical cadherin 1)
- NDRG1 (N-myc downstream regulated 1)
- MUC5AC (mucin 5AC, oligomeric mucus/gel-forming)
- PABPC1 (poly(A) binding protein cytoplasmic 1)
- FTH1 (ferritin heavy chain 1)
- LDHA (lactate dehydrogenase A)
- TNS4 (tensin 4)
- FAM13A (family with sequence similarity 13 member A)
- TXNIP (thioredoxin interacting protein)
- RPS2 (ribosomal protein S2)
- PRELID2 (PRELI domain containing 2)
- FLNB (filamin B)
- ITGA6 (integrin subunit alpha 6)
- SLC2A1 (solute carrier family 2 member 1)
- RPS12 (ribosomal protein S12)
- GPRC5A (G protein-coupled receptor class C group 5 member A)
- ESYT2 (extended synaptotagmin 2)
- EREG (epiregulin)
- HSP90AB1 (heat shock protein 90 alpha family class B member 1)
- PTPRR (protein tyrosine phosphatase receptor type R)
- PHLDA1 (pleckstrin homology like domain family A member 1)
- ANXA2 (annexin A2)
- KIF5B (kinesin family member 5B)
- DSPP (dentin sialophosphoprotein)
- GBE1 (1,4-alpha-glucan branching enzyme 1)
- SPTBN1 (spectrin beta, non-erythrocytic 1)
- MLEC (malectin)
- HSPD1 (heat shock protein family D (Hsp60) member 1)
- GPA33 (glycoprotein A33)
- PGK1 (phosphoglycerate kinase 1)
- ZNF292 (zinc finger protein 292)
- HSP90AA1 (heat shock protein 90 alpha family class A member 1)
- EHF (ETS homologous factor)
- CALB1 (calbindin 1)
- DDIT4 (DNA damage inducible transcript 4)
- UBA6 (ubiquitin like modifier activating enzyme 6)
- PTEN (phosphatase and tensin homolog)
- CSNK1A1 (casein kinase 1 alpha 1)
- MUC13 (mucin 13, cell surface associated)
- RNF43 (ring finger protein 43)
- PPARG (peroxisome proliferator activated receptor gamma)
- HMGA1 (high mobility group AT-hook 1)
- AREG (amphiregulin)
- CEMIP2 (cell migration inducing hyaluronidase 2)
- ENO1 (enolase 1)
- RPS3 (ribosomal protein S3)
- ARHGAP26 (Rho GTPase activating protein 26)
- P4HA1 (prolyl 4-hydroxylase subunit alpha 1)
- BNIP3L (BCL2 interacting protein 3 like)
- MGAT5 (alpha-1,6-mannosylglycoprotein 6-beta-N-acetylglucosaminyltransferase)
- MXI1 (MAX interactor 1, dimerization protein)
- PKP2 (plakophilin 2)
- FHIP1A (FHF complex subunit HOOK interacting protein 1A)
- SRRM2 (serine/arginine repetitive matrix 2)
- KLF6 (KLF transcription factor 6)
- MUC5B (mucin 5B, oligomeric mucus/gel-forming)
- FHL2 (four and a half LIM domains 2)
- RACK1 (receptor for activated C kinase 1)
- RPL37A (ribosomal protein L37a)
- PCBP2 (poly(rC) binding protein 2)
- SLC35A3 (solute carrier family 35 member A3)
- SET (SET nuclear proto-oncogene)
- PFN1 (profilin 1)
- CCNY (cyclin Y)
- RBPJ (recombination signal binding protein for immunoglobulin kappa J region)
- SLCO1B3 (solute carrier organic anion transporter family member 1B3)
- CENPF (centromere protein F)
- RPL17-C18orf32 (RPL17-C18orf32 readthrough)
- SLK (STE20 like kinase)
- LRBA (LPS responsive beige-like anchor protein)
- ERO1A (endoplasmic reticulum oxidoreductase 1 alpha)
- HSD17B12 (hydroxysteroid 17-beta dehydrogenase 12)
- KRT19 (keratin 19)
- HNRNPA1 (heterogeneous nuclear ribonucleoprotein A1)
- YWHAZ (tyrosine 3-monooxygenase/tryptophan 5-monooxygenase activation protein zeta)
- CALR (calreticulin)
- TNFRSF10B (TNF receptor superfamily member 10b)
- CD46 (CD46 molecule)
- NUP58 (nucleoporin 58)
- CDK19 (cyclin dependent kinase 19)
- MBNL1 (muscleblind like splicing regulator 1)
- EZR (ezrin)
- ITPRID2 (ITPR interacting domain containing 2)
- RPL18 (ribosomal protein L18)
- KDELR1 (KDEL endoplasmic reticulum protein retention receptor 1)
- VEGFA (vascular endothelial growth factor A)
- RPL23 (ribosomal protein L23)
- CLDN4 (claudin 4)
- EPCAM (epithelial cell adhesion molecule)
- ASPH (aspartate beta-hydroxylase)
- ATXN1 (ataxin 1)
- HUWE1 (HECT, UBA and WWE domain containing E3 ubiquitin protein ligase 1)
- PCK1 (phosphoenolpyruvate carboxykinase 1)
- DNAJC15 (DnaJ heat shock protein family (Hsp40) member C15)
- NPM1 (nucleophosmin 1)
- NFAT5 (nuclear factor of activated T cells 5)
- B3GNT5 (UDP-GlcNAc:betaGal beta-1,3-N-acetylglucosaminyltransferase 5)

Decreased expression (100):
- HSPA5 (heat shock protein family A (Hsp70) member 5)
- PTMA (prothymosin alpha)
- AHNAK (AHNAK nucleoprotein)
- TPT1 (tumor protein, translationally-controlled 1)
- CD55 (CD55 molecule (Cromer blood group))
- ATP1B1 (ATPase Na+/K+ transporting subunit beta 1)
- H1-0 (H1.0 linker histone)
- SLC12A2 (solute carrier family 12 member 2)
- RPS24 (ribosomal protein S24)
- RPS6 (ribosomal protein S6)
- HSP90B1 (heat shock protein 90 beta family member 1)
- CANX (calnexin)
- IER3 (immediate early response 3)
- HDLBP (high density lipoprotein binding protein)
- GCC2 (GRIP and coiled-coil domain containing 2)
- RRBP1 (ribosome binding protein 1)
- VCL (vinculin)
- SLC5A3 (solute carrier family 5 member 3)
- BTG1 (BTG anti-proliferation factor 1)
- AGR2 (anterior gradient 2, protein disulphide isomerase family member)
- DDX5 (DEAD-box helicase 5)
- HMGB1 (high mobility group box 1)
- MDM2 (MDM2 proto-oncogene)
- RPS21 (ribosomal protein S21)
- ALCAM (activated leukocyte cell adhesion molecule)
- HNRNPK (heterogeneous nuclear ribonucleoprotein K)
- CUX1 (cut like homeobox 1)
- OGA (O-GlcNAcase)
- GNB1 (G protein subunit beta 1)
- MTHFD1L (methylenetetrahydrofolate dehydrogenase (NADP+ dependent) 1 like)
- H3-3B (H3.3 histone B)
- RPL38 (ribosomal protein L38)
- UBE2I (ubiquitin conjugating enzyme E2 I)
- FRMD5 (FERM domain containing 5)
- IRF2BP2 (interferon regulatory factor 2 binding protein 2)
- EXT1 (exostosin glycosyltransferase 1)
- ARFGEF2 (ARF guanine nucleotide exchange factor 2)
- NAB1 (NGFI-A binding protein 1)
- PATJ (PATJ crumbs cell polarity complex component)
- RAB1A (RAB1A, member RAS oncogene family)
- CTTN (cortactin)
- ATP5F1B (ATP synthase F1 subunit beta)
- B4GALNT3 (beta-1,4-N-acetyl-galactosaminyltransferase 3)
- MYO1E (myosin IE)
- KANK1 (KN motif and ankyrin repeat domains 1)
- SDC4 (syndecan 4)
- DEK (DEK proto-oncogene)
- YWHAE (tyrosine 3-monooxygenase/tryptophan 5-monooxygenase activation protein epsilon)
- ASH1L (ASH1 like histone lysine methyltransferase)
- ST13 (ST13 Hsp70 interacting protein)
- S100A10 (S100 calcium binding protein A10)
- COMMD10 (COMM domain containing 10)
- HNRNPA2B1 (heterogeneous nuclear ribonucleoprotein A2/B1)
- PLEKHB2 (pleckstrin homology domain containing B2)
- RAB10 (RAB10, member RAS oncogene family)
- RPL8 (ribosomal protein L8)
- SENP5 (SUMO specific peptidase 5)
- RPL14 (ribosomal protein L14)
- SLC20A2 (solute carrier family 20 member 2)
- MECOM (MDS1 and EVI1 complex locus)
- AHI1 (Abelson helper integration site 1)
- MARCHF6 (membrane associated ring-CH-type finger 6)
- TMSB4X (thymosin beta 4 X-linked)
- CCNL2 (cyclin L2)
- CDK12 (cyclin dependent kinase 12)
- RPS15 (ribosomal protein S15)
- FUS (FUS DNA/RNA binding protein)
- PRRC2B (proline rich coiled-coil 2B)
- RPL6 (ribosomal protein L6)
- SOX4 (SRY-box transcription factor 4)
- KDM4B (lysine demethylase 4B)
- RBM6 (RNA binding motif protein 6)
- TFF1 (trefoil factor 1)
- NPR2 (natriuretic peptide receptor 2)
- PARP4 (poly(ADP-ribose) polymerase family member 4)
- NSD2 (nuclear receptor binding SET domain protein 2)
- FAF1 (Fas associated factor 1)
- HNRNPH1 (heterogeneous nuclear ribonucleoprotein H1)
- ZSWIM6 (zinc finger SWIM-type containing 6)
- AGAP1 (ArfGAP with GTPase domain, ankyrin repeat and PH domain 1)
- ANAPC5 (anaphase promoting complex subunit 5)
- ANKRD10 (ankyrin repeat domain 10)
- NRN1 (neuritin 1)
- GULP1 (GULP PTB domain containing engulfment adaptor 1)
- CEACAM6 (CEA cell adhesion molecule 6)
- UBC (ubiquitin C)
- MAP4 (microtubule associated protein 4)
- TRMT11 (tRNA methyltransferase 11)
- PBRM1 (polybromo 1)
- RPLP2 (ribosomal protein lateral stalk subunit P2)
- RTN3 (reticulon 3)
- GMDS (GDP-mannose 4,6-dehydratase)
- GALNT5 (polypeptide N-acetylgalactosaminyltransferase 5)
- PALLD (palladin, cytoskeletal associated protein)
- RPS23 (ribosomal protein S23)
- EIF3A (eukaryotic translation initiation factor 3 subunit A)
- ANTXR2 (ANTXR cell adhesion molecule 2)
- ANKHD1 (ankyrin repeat and KH domain containing 1)
- CHCHD2 (coiled-coil-helix-coiled-coil-helix domain containing 2)
- UBE3C (ubiquitin protein ligase E3C)
